# CPC011 VCAP 6H-doxorubicin hydrochloride-10.0

Organism: Homo sapiens
Source: Enrichr library LINCS L1000 Chem Pert
Set type: genes differentially expressed after treatment with a drug or compound
Resource: https://clue.io/

Up-regulated or higher (44):
AGER, ANK1, ASAP2, ATP2B1, BBIP1, BEX4, CALU, CAPN10, DLEC1, DPT, EID1, FAM53B, GLO1, GNAT1, HACL2, HNRNPH3, HSPA1L, ICA1, ID4, IER3IP1, IGF2R, IGFALS, IL6ST, INPP5D, KIF18B,
LONP2, NBR1, NOX4, NPAS2, NPM1, NPR2, NPY, NRP1, NSUN5, NSUN6, OPRM1, PTMA, QKI, RAB3GAP2, TCP10L, TFCP2, TGFB2, TMEM97, WFDC8

Down-regulated or lower (96):
METRN APOO ARID5B ZC2HC1C HOXD10 SMNDC1 CASP3 DCTN1 FAM222B CAPNS1 COL9A2 NGRN CIAO3 MOG DFFA RFX5 EXOC3 SLC25A14 P2RY13 EED DNALI1 BMP7 GRB10 LAGE3 SORBS3
GOSR1 NOP16 CAPRIN1 ATP6V0C EID1 ACO2 CHIC2 NUP93 DIAPH1 VIPAS39 SMIM8 ATP5MG LYRM1 ARHGEF7 CDR1 CDC25B FKBP4 CD84 ATG12 KLHL21 PTPRK BUB1 CCDC93 PLCB3 C2CD2
CSRP1 CASP6 GPR135 HAND2 EIF3M RPL39L C8A RECK YJU2 ACKR5 OXA1L CTSD EML3 BLOC1S1 ABCF1 MYL9 NUS1P3 JADE2 HADH IFNA2 BCAT1 BSPRY BTC GTF2E2 ARL4D
APRT MAPKAPK2 OXCT1 EIF4E2 CYLD GSTA4 C2 GAPDH CHD3 FCAR CYB5B SFN SMARCA4 DDX3X ATXN7L1 HESX1 CNOT4 PAK6 CSNK1G1 BAD DEGS1
